# bexarotene 82146 rat GSE3952 sample 3562

Organism: Rattus norvegicus
Source: Enrichr library Drug Perturbations from GEO
Set type: genes differentially expressed after treatment with a drug or compound
Resource: http://www.ncbi.nlm.nih.gov/geo/

Up-regulated or higher (236):
Tuba1b, Acot1, OLR1696, mt-Co3, Rpl17-ps1, Zfp106, Rt1-ec2, Vipr1, Pkm, Unc5b, Lgals9, Sftpc, Rps29, Picalm, Flot1, Eef2, Ly6al, Ppia, Stat6, Coro1b, Igh-6, LOC501503, Adgrl1, Pacs1, Ace,
Csrp1, Sec14l3, Gja5, Hspa1b, Irf7, Jun, Txnip, LOC100366233, Serinc1, Stard3, Cd37, Nat2, Mgll, Junb, LOC100363434, Wfdc1, Scd, Acvrl1, Scgb1a1, Pf4, Lgals3bp, Nucleolin, Rpl19l4, Actg1, Pdyn,
Actn4, Tuba1c, Atp2a3, Pitx3, Icam1, Rps6ka1, Cox4i2, Rpl27a, Map3k3, Txn2, Pcnx3, Tmbim6, Rpsa, Ccnd2, Aldh2, Gpx3, Drd3, Aqp1, Nr1d1, Nrp1, Rps12, Klf6, Acta2, Bsg, Rps25,
Slc29a1, Rpl21, Calcrl, Vegfa, Arpc1b, Slc6a6, Blvra, Ly6c, Hbbl1, RT1-A2, Grina, RT1-Cl, Olr1469, Oas1a, RT1-CE12, Casp1, Tgfb1, Thbd, Nedd4, Kctd13, Sparc, Ptms, Srebf1, Dusp6, Rps15,
LOC100362110, Tecr, Ngfr, Npr1, mt-Atp6, Bax, Mtarc2, Myh9, Tagln, Rps10, Lyz2, Cav1, Rpl26, Sult5a1, Cd8a, RT1-T24-4, Fmo1, LOC100361879, Ndst1, Cyp2a3, Aoc3, Ywhae, Smad7, Gstm2, Plpp3,
Ece1, Rpl12, Rpl5, Zfp36, Ifitm3, Slfn2, Mx2, S100a9, Med25, Gpx4, Gja4, Il2rb, Slc25a1, Timp3, Epn2, Tmem255b, Mprip, Msn, Tle5, Ehd4, Natd1, Itga1, Ech1, Pdlim3, Crp,
Rbck1, Rps21, Cox7a2l, Hyal2, RGD1562409, Rps18, Ptp4a2, Zfp36l1, Psap, Gda, G6pd, RT1-CE15, Gse1, LOC361942, Rpl18a, RT1-DOa, Polr2a, Ager, Hck, Eif5b, Ubb, Dctn1, Cyp2f4, Cyp26b1, Jup,
Plec, Tkt, Eif4ebp1, Scd3, Tnfrsf1a, Rpl27, Mapt, Pabpc4, LOC499182, Rps19, Pex1, Coxfa4l2, LOC499355, Taf6, Mx1, Unc119, Supt5h, Rplp0, Gnai2, Colq, Vps52, Mapk3, Sod3, Vamp2, Eif2b2,
Il4r, Apoe, Vwf, Rpl9, Coro1a, Spock2, S100a8, Rps11, Ccl5, Ppp1ca, Arfgap2, mt-Co2, Ralgds, RT1-CE16, Bin1, Calr, Ackr5, Tns1, LOC257642, Gnb2, Ddr1, Rara, Actb, Aqp5, mt-Nd5,
Edn1, Pecam1, Bgn, Rps14, Lipe, Rps24, Arf1, Ptgir, Lbh, Dusp1, Syngr2

Down-regulated or lower (362):
Ackr3 Agrn Ahnak Alb Aldh1a1 Alpl Anxa1 Anxa2 Anxa5 Apoa2 Apoc1 Apoc3 Aprt Arf4 Atp1b1 Atp1b3 Atp5f1a Atp5f1b Atp5f1c Atp5f1e Atp5mc2 Atp5pb Atp5pd Atp5pf Atp5po
Atp6ap1 Atp6v0c Atp6v1f Becn1 Bex3 C1r C1s C4b C4bpa Calm2 Capg Capn2 Capns1 Capza2 Ccnl1 Cct3 Cd151 Cd200 Cd48 Cd53 Cd59b Cd63 Cd74 Cd81 Cd9
Cdc42ep3 Cdo1 Cebpb Ces1d Cfb Chia Clta Cltc Cnn3 Col1a1 Col1a2 Col3a1 Col4a5 Col5a2 Cox5a Cox7a2 Cox7b Cox8a Coxfa4 Cpq Cr1l Crip2 Cryab Cst3 Cstb
Ctsb Ctsc Ctsd Ctsh Ctsl Ctss Cxcl3 Cyb5a Cycs Cyp2b1 Cyp2b2 CYP2C6V2 Cyp2c7 Cyp2e1 Dab2 Dbi Ddx39a Ddx3x Defb4 Dnaja1 Dock9 Dynll1 Edf1 Eef1g Efemp1
Eif4g2 Elob Eloc Eno1 Enpp2 Epcam Erp29 Ezr F2r F3 Fau Fgg Fkbp1a Ftl1 Gabarap Gabarapl2 Gde1 Glud1 Gnas Gnb1 Gng10 Gng5 Gns Gpc3 Gpx1
Gpx2 Grb10 Grn Gsta1 Gsta4 Gstp1 Gucy1b1 H2az1 Hadhb HBA1 Hbb-b1 Hibadh Higd2a Hmgb1-ps33 Hnrnpa2b1 Hnrnpa3 Hnrnpab Hnrnpf Hnrnpk Hp Hsd11b1 Hsp90aa1 Hsp90ab1 Hspa8
Hspd1 Hspe1 Idh2 Igfbp6 Il18 Inpp4a Irf1 Itm2b Kank2 Kdr Kng1 Kng2 Krt19 Krt8 Lama3 Lcn2 Ldha Lgals3 Kiaa0040 LOC100361259 Cyp2c7l1 LOC100362049 LOC100362543 LOC100363671 Hba-a3
Serpina3l Fcgr2al1 Rnf130 LOC683399 H2az2 Ly6l LOC687048 LOC688090 Cox6b1 Lpl Lta4h Ly6i Maob Matr3 Mgp Mgst1 Morf4l2 Mpc1 Mrfap1 mt-Nd1 mt-Nd2 Mtch2 Muc1 Myadm Myl12a
Myl6 Myl6b Naca Nckap1 Ncoa4 Ndufb3 Ndufb4 Ndufb9 Ndufc2 Ndufs5 Nek7 Nfe2l2 Nme2 Nnt Nphp1 Npm1 Npw Nr1d2 Nudt4 Oat P4ha1 Paics Pcna Pdha1 Pdia6
Pdpn Pfn1 Pgrmc1 Pla2g1b Pmepa1 Pmp22 Pnn Polr1d Ppib Ppp2ca Ppp2cb Ppp2r5a Ppt1 Prdx1 Prnp Psma2 Psma4 Psma6 Psmb1 Ptma Ptp4a1 Pttg1ip Rab5b Rabac1 Rap1b
Rbp1 Rchy1 Rgcc Rpl8l1 Rpl12l2 Cd36l1 Rheb Rhob Rpl10 Rpl10a Rpl11 Rpl14 Rpl15 Rpl17 Rpl19 Rpl22 Rpl24 Rpl30 Rpl31 Rpl35 Rpl36 Rpl36al1 Rpl37 Rpl39 Rpl4
Rpl41 Rpl8 Rpn1 Rpn2 Rps16 Rps17 Rps2 Rps26 Rps27a Rps27l Rps3 Rps3a Rps8 RT1-Ba RT1-Da RT1-Db1 RT1-DMb Rup2 S100a10 S100a4 S100g Scnn1a Sdcbp Sdha Sec61b
Sec62 Selenop Sem1 Serinc3 Serinc5 Serpina3c Serpinb9 Serping1 Serpinh1 Sftpa1 Sftpd Sh2d4a Sirt2 Slc25a3 Slc25a5 HIAT1 Snrpel1 Sod2 Sparcl1 Spint2 Spp1 Srsf11 Srsf2 Ss18 Ssr3
Sub1 Sult1a1 Tacstd2 Taldo1 Tc2n Tcp11l2 Tf Timp2 Tjp1 Tmed2 Tmem47 Tmem59 Tmsb10 Tomm20 Tpi1 Tpt1 Trappc6b Trim8 Tsc22d1 Tspan8 Ttr Twf1 Uba52 Ubc Ubxn1
Unc50 Uqcr11 Vamp3 Vim Vps29 Xdh Xrcc5 Ybx3 Ywhab Ywhag Ywhah Ywhaq Zfand6

Study: GSE3952
